Gene list: LPA
Species: Homo sapiens
Database: Harmonizome dataset LINCS L1000 CMAP CRISPR Knockout Consensus Signatures
Description: lipoprotein, Lp(a). The protein encoded by this gene is a serine proteinase that inhibits the activity of tissue-type plasminogen activator I. The encoded protein constitutes a substantial portion of lipoprotein(a) and is proteolytically cleaved, resulting in fragments that attach to atherosclerotic lesions and promote thrombogenesis. Elevated plasma levels of this protein are linked to atherosclerosis. Depending on the individual, the encoded protein contains 2-43 copies of kringle-type domains. The allele represented here contains 15 copies of the kringle-type repeats and corresponds to that found in the reference genome sequence. [provided by RefSeq, Dec 2009] (NCBI Entrez Gene Database, 4018)
Link: https://ncbi.nlm.nih.gov/gene/4018
Set type: gene perturbation
Association: gene-gene associations by differential expression of gene A following perturbation of gene B
Measurement: gene expression by L1000 assay

Increased expression (249):
TMT1A SNAP25 SORD ZIC1 CXCL14 STEAP1 TADA2A PLK1 NEFH RB1 ARID4A CHN2 TUBB2A GATM SLC4A4 NRN1 MAL CPVL FABP1 PACSIN3 FCGBP HAT1 CAMK2N1 DHRS9 WNT5A
SERPINA3 ABHD6 FGFR3 CRYBG1 SPARCL1 C1orf115 XPO7 AQP3 DCXR CXCL12 PDZK1IP1 IDH2 BEX1 LPXN RPS4Y1 PDZK1 ASRGL1 STK10 PITPNC1 ITM2A HBD PCK1 DHCR24 CRYL1 S100B
DHRS11 LIMA1 LGALS3 GJB1 CDCA4 LPAR6 DNASE1L3 TSPAN8 TM4SF1 CD3D CLCA1 TXNDC9 LGALS1 DHDDS SERPINA1 HLA-DPA1 ADH5 AKR1C3 RPS5 IARS2 KLK6 ACOX2 OLFM1 CGA DEGS1
TMEM176A UBE2J1 APOM SLC22A4 KCTD12 DEFB1 ECI2 BPHL JAM3 NDN NAAA HLA-DMA QDPR CD96 EVL KLRB1 ZG16 TMEM176B ST6GAL1 PER3 SEPTIN10 SPARC OGDHL TOR1A GZMA
GZMB NUSAP1 APOC2 QPRT CASP10 SLC35G2 LGALS2 AGT SELENOP NME4 HPRT1 LCP1 SPAG16 TLR4 TNFSF13B S100A7 GNAQ FGL2 TEX10 CRYM AHNAK IL2RG ACTA2 ACSF2 DNAJC15
CEACAM5 MT1E RNASE6 AK4 NHS MYO1C SELL HSD11B2 PTPRN2 HLTF SERPINB6 HOXC6 PAH CD8A GNG4 CMC2 LEPR CNOT8 TXN TGFBR3 HLA-DRB6 MAFB WWTR1 UGT2B28 COG2
CTSW GNAO1 KHK NOS3 SERINC5 TSPAN1 ADD3 CD3E ITM2C HOXB2 NVL CCL5 AGTR1 JCHAIN POLE2 AQP1 BATF3 CYBA ACVR1 PIPOX GATA2 LTF HSD17B8 VWA5A IL17RB
INSM1 SPON1 RARRES2 ANPEP TARP AIF1 RNASEH2A EMP3 STMN2 BIN2 ZNF185 LAGE3 ABCA8 PRF1 TDP1 NUDT4 ZDHHC14 EPHB2 LORICRIN TEX30 RAMP1 GBA3 CLMN GPM6B MPP1
SLC26A2 FLNC RGS10 RCBTB2 HSDL2 CLEC11A PRKACB TLK1 SATB2 UNG DPYD PUF60 PEG3 ADI1 PRIM1 ALAD ARHGAP6 CRIP1 MT1F SLC25A13 ESD DCTPP1 ACP3 COL1A2 PTPRCAP
NELL2 MT1G QPCT APOBEC3G GRAMD1C MYCN LEF1 TBL1XR1 COBLL1 MAPKAPK3 SDHAF3 MEN1 NINJ2 PLAAT4 TTC38 ABCG2 STEAP1B COL9A3 PALMD ROBO1 F3 CD2 SORL1 GZMH

Decreased expression (249):
MEF2C, AREG, STC2, GATA6, ARMCX3, FRS2, PLCB4, AMIGO2, TRIB3, KRT19, MMP9, MYBPC1, CRK, TNNC1, CHI3L1, ANXA3, CD55, RGS13, GNAS, BTBD3, TLCD3A, WSB1, CD163, FBN2, AUTS2,
XAF1, PLK2, PXDN, SIK1, EREG, PFKFB3, ATP9A, ANO1, ADORA2B, PLEKHM1, KLHL24, PPIB, SYNM, EIF2S3, CSRP3, SLC12A2, PAM, EGR1, RAPGEF2, HSPA5, ATF3, ACOT9, ALCAM, ARPP21, PBX1,
TES, DKK1, IFI6, IRS2, PLXND1, TBL1X, CHAC1, CA12, YME1L1, SLC38A1, YTHDF1, MYL1, RYR1, ASNS, OLFML2A, MN1, TMSB15A, ADGRF5, CKAP4, TOX, CCNA2, ASPN, CDC20, MYOF, KLHL41,
SOX11, TESC, PMM2, EGFL6, CMAHP, LAMP3, CXCL13, HERC6, MCL1, MYO6, MTCL1, EXT1, SLIT2, MUC5B, SMURF2, NKX2-1, PEG10, MDM2, NETO2, FGG, PDE4DIP, MYL2, CD9, PDE8B, ARHGEF2,
CKM, CYP4B1, FABP4, DYNLL1, JMJD6, FBXW7, MX1, KRT7, TTN, HPGD, TLE1, CADM1, BCL6, HSPA1A, MPRIP, LMO3, ACTA1, PDE10A, CXCL10, S100A8, F2RL1, RELB, CTSB, SLC7A5, DPYSL2,
RIT1, TLE4, GAB2, COL5A2, YBX3, REL, FCN3, AKAP13, RABGAP1L, KLF5, RBM47, IKBKE, PFKM, NXN, LRRC37A4P, SUPV3L1, TNFRSF10B, MARCO, RFTN1, SLN, RBPMS, UXT, PPP1R15A, MET, LOXL2,
MB, ECM1, CTBP2, FAM13A, SCARB2, SLC2A1, ROPN1B, RGCC, SRD5A1, SMAD3, DDX6, PIK3R1, CHST15, GABRP, GARS1, TNNC2, ELANE, DDIT3, PLXNA1, MFGE8, PLD3, MLLT3, SLCO4A1, GPR88, MBOAT7,
CCN2, ADAMTS5, PCDH9, RBCK1, TRIB1, DSC2, PTGIS, USP25, ENTPD4, FADS3, ALDH3A1, PNMA2, MDM4, NUPR1, AK1, RND3, COCH, ZNF117, PLPP2, LY6E, ACTN1, B4GALT1, NR2F6, NR4A2, EPS8L2,
IKZF1, C21orf91, LRRC2, BCL3, IFIT3, SS18, KRT18, MYOZ2, DRAM1, CD81, RRBP1, ZNF165, RCAN2, SIX3, RRAGD, KLF6, TCL1A, MSLN, VEGFA, PKM, HSPH1, FNDC3B, CNPY3, ZNF160, KCNB1,
THBS2, PELI1, NCOA3, RSAD2, GBP2, RIMS3, CLPX, DST, MYH2, MBL2, CEBPB, TENT4A, CDKN2A, NEDD9, BMP2, BST2, COL2A1, IRAG2, VPREB3, ANKRD12, MICAL2, ALDH3A2, H2BC5, DDAH1
